Organism: Homo sapiens
Source: Harmonizome dataset Tahoe Therapeutics Tahoe 100M Perturbation Atlas
Set type: drug perturbation
Association: gene-drug perturbation associations by differential expression of gene following drug perturbation
Measurement: gene expression by RNA-seq

Increased expression (100):
- SOD2 (superoxide dismutase 2)
- FN1 (fibronectin 1)
- EEF2 (eukaryotic translation elongation factor 2)
- NAMPT (nicotinamide phosphoribosyltransferase)
- HSP90AB1 (heat shock protein 90 alpha family class B member 1)
- IGFN1 (immunoglobulin like and fibronectin type III domain containing 1)
- MYH9 (myosin heavy chain 9)
- ARRDC3 (arrestin domain containing 3)
- FTH1 (ferritin heavy chain 1)
- NAV2 (neuron navigator 2)
- UGCG (UDP-glucose ceramide glucosyltransferase)
- HIF1A (hypoxia inducible factor 1 subunit alpha)
- ELL2 (elongation factor for RNA polymerase II 2)
- SPTBN1 (spectrin beta, non-erythrocytic 1)
- TNIP1 (TNFAIP3 interacting protein 1)
- SMAD3 (SMAD family member 3)
- MSN (moesin)
- KYNU (kynureninase)
- RPL3 (ribosomal protein L3)
- ICAM1 (intercellular adhesion molecule 1)
- PHLDB2 (pleckstrin homology like domain family B member 2)
- ERO1A (endoplasmic reticulum oxidoreductase 1 alpha)
- ITGB1 (integrin subunit beta 1)
- FHIP1A (FHF complex subunit HOOK interacting protein 1A)
- AHR (aryl hydrocarbon receptor)
- ZMIZ1 (zinc finger MIZ-type containing 1)
- HUWE1 (HECT, UBA and WWE domain containing E3 ubiquitin protein ligase 1)
- FLNA (filamin A)
- C3 (complement C3)
- MKI67 (marker of proliferation Ki-67)
- MXI1 (MAX interactor 1, dimerization protein)
- TAPBP (TAP binding protein)
- EEF1A1 (eukaryotic translation elongation factor 1 alpha 1)
- UBA6 (ubiquitin like modifier activating enzyme 6)
- WTAP (WT1 associated protein)
- LOC112694756 (uncharaterized LOC112694756)
- PCBP2 (poly(rC) binding protein 2)
- COL8A1 (collagen type VIII alpha 1 chain)
- GBP2 (guanylate binding protein 2)
- DSTN (destrin, actin depolymerizing factor)
- FNDC3B (fibronectin type III domain containing 3B)
- LAMP2 (lysosome associated membrane protein 2)
- MYOF (myoferlin)
- SPAG9 (sperm associated antigen 9)
- HIVEP2 (HIVEP zinc finger 2)
- STC1 (stanniocalcin 1)
- ANLN (anillin, actin binding protein)
- NONO (non-POU domain containing octamer binding)
- HNRNPA1 (heterogeneous nuclear ribonucleoprotein A1)
- P4HA1 (prolyl 4-hydroxylase subunit alpha 1)
- PLOD2 (procollagen-lysine,2-oxoglutarate 5-dioxygenase 2)
- USP9X (ubiquitin specific peptidase 9 X-linked)
- CENPF (centromere protein F)
- EDIL3 (EGF like and discoidin domains 3)
- OPTN (optineurin)
- SHB (SH2 domain containing adaptor protein B)
- VMP1 (vacuole membrane protein 1)
- ZNF292 (zinc finger protein 292)
- PPFIBP1 (PPFIB scaffold protein 1)
- PPARD (peroxisome proliferator activated receptor delta)
- FLNB (filamin B)
- ATP13A3 (ATPase 13A3)
- CD46 (CD46 molecule)
- TOP2A (DNA topoisomerase II alpha)
- PRKCSH (PRKCSH beta subunit of glucosidase II)
- RASA2 (RAS p21 protein activator 2)
- APLP2 (amyloid beta precursor like protein 2)
- MX1 (MX dynamin like GTPase 1)
- CTNNB1 (catenin beta 1)
- SFTPA2 (surfactant protein A2)
- WDFY1 (WD repeat and FYVE domain containing 1)
- TIPARP (TCDD inducible poly(ADP-ribose) polymerase)
- RPL4 (ribosomal protein L4)
- GALNT2 (polypeptide N-acetylgalactosaminyltransferase 2)
- TENT5A (terminal nucleotidyltransferase 5A)
- SRRM2 (serine/arginine repetitive matrix 2)
- BIRC3 (baculoviral IAP repeat containing 3)
- CEP250 (centrosomal protein 250)
- APP (amyloid beta precursor protein)
- RAB8B (RAB8B, member RAS oncogene family)
- DHFR (dihydrofolate reductase)
- NUP153 (nucleoporin 153)
- VEGFA (vascular endothelial growth factor A)
- YEATS2 (YEATS domain containing 2)
- AVL9 (AVL9 cell migration associated)
- TPM3 (tropomyosin 3)
- PPP1R15A (protein phosphatase 1 regulatory subunit 15A)
- SLC2A3 (solute carrier family 2 member 3)
- CDCP1 (CUB domain containing protein 1)
- IFIT3 (interferon induced protein with tetratricopeptide repeats 3)
- NFKBIZ (NFKB inhibitor zeta)
- LOXL2 (lysyl oxidase like 2)
- UBC (ubiquitin C)
- NPM1 (nucleophosmin 1)
- YBX1 (Y-box binding protein 1)
- DUSP5 (dual specificity phosphatase 5)
- RLIM (ring finger protein, LIM domain interacting)
- STAT1 (signal transducer and activator of transcription 1)
- GPBP1 (GC-rich promoter binding protein 1)
- EEF1G (eukaryotic translation elongation factor 1 gamma)

Decreased expression (100):
- VIM (vimentin)
- IQCJ-SCHIP1 (IQCJ-SCHIP1 readthrough)
- FRMD4A (FERM domain containing 4A)
- GLIS3 (GLIS family zinc finger 3)
- TPT1 (tumor protein, translationally-controlled 1)
- IER3 (immediate early response 3)
- HLA-B (major histocompatibility complex, class I, B)
- KCNMA1 (potassium calcium-activated channel subfamily M alpha 1)
- AGAP1 (ArfGAP with GTPase domain, ankyrin repeat and PH domain 1)
- TMSB10 (thymosin beta 10)
- MARCKS (myristoylated alanine rich protein kinase C substrate)
- AKAP12 (A-kinase anchoring protein 12)
- CDH13 (cadherin 13)
- HMGA2 (high mobility group AT-hook 2)
- FTL (ferritin light chain)
- GAPDH (glyceraldehyde-3-phosphate dehydrogenase)
- ASPH (aspartate beta-hydroxylase)
- RPS6 (ribosomal protein S6)
- UBE2E2 (ubiquitin conjugating enzyme E2 E2)
- NAV1 (neuron navigator 1)
- PDE10A (phosphodiesterase 10A)
- TMEM132D (transmembrane protein 132D)
- IMMP2L (inner mitochondrial membrane peptidase subunit 2)
- RPL35A (ribosomal protein L35a)
- MAGI2 (membrane associated guanylate kinase, WW and PDZ domain containing 2)
- PAPPA (pappalysin 1)
- COL1A1 (collagen type I alpha 1 chain)
- DIAPH2 (diaphanous related formin 2)
- ZMYND8 (zinc finger MYND-type containing 8)
- RPL37A (ribosomal protein L37a)
- SDK1 (sidekick cell adhesion molecule 1)
- RPS24 (ribosomal protein S24)
- EXT1 (exostosin glycosyltransferase 1)
- AFF3 (ALF transcription elongation factor 3)
- ZBTB20 (zinc finger and BTB domain containing 20)
- TANC2 (tetratricopeptide repeat, ankyrin repeat and coiled-coil containing 2)
- TRIO (trio Rho guanine nucleotide exchange factor)
- ATRX (ATRX chromatin remodeler)
- WSB1 (WD repeat and SOCS box containing 1)
- COL5A1 (collagen type V alpha 1 chain)
- PTPRK (protein tyrosine phosphatase receptor type K)
- RPLP1 (ribosomal protein lateral stalk subunit P1)
- RPS8 (ribosomal protein S8)
- GPC6 (glypican 6)
- RPLP2 (ribosomal protein lateral stalk subunit P2)
- RAB7A (RAB7A, member RAS oncogene family)
- RPS21 (ribosomal protein S21)
- PTMA (prothymosin alpha)
- FRMPD4 (FERM and PDZ domain containing 4)
- SFRP1 (secreted frizzled related protein 1)
- IGFBP3 (insulin like growth factor binding protein 3)
- ZSWIM6 (zinc finger SWIM-type containing 6)
- MT2A (metallothionein 2A)
- HSP90B1 (heat shock protein 90 beta family member 1)
- BNC2 (basonuclin zinc finger protein 2)
- SLC38A2 (solute carrier family 38 member 2)
- RPL9 (ribosomal protein L9)
- INTS6 (integrator complex subunit 6)
- FBXL7 (F-box and leucine rich repeat protein 7)
- SAMD3 (sterile alpha motif domain containing 3)
- RPS12 (ribosomal protein S12)
- IGF2BP2 (insulin like growth factor 2 mRNA binding protein 2)
- CLMP (CXADR like cell adhesion molecule)
- ARL4C (ARF like GTPase 4C)
- PRKG1 (protein kinase cGMP-dependent 1)
- ATXN1 (ataxin 1)
- COL6A2 (collagen type VI alpha 2 chain)
- CTSD (cathepsin D)
- SOX5 (SRY-box transcription factor 5)
- EIF4G3 (eukaryotic translation initiation factor 4 gamma 3)
- SLC38A1 (solute carrier family 38 member 1)
- PDE4D (phosphodiesterase 4D)
- BICC1 (BicC family RNA binding protein 1)
- TMSB4X (thymosin beta 4 X-linked)
- RAD51B (RAD51 paralog B)
- FBXO11 (F-box protein 11)
- ACTG1 (actin gamma 1)
- COL6A3 (collagen type VI alpha 3 chain)
- SLC35F3 (solute carrier family 35 member F3)
- GOLGB1 (golgin B1)
- HSPA5 (heat shock protein family A (Hsp70) member 5)
- IL1RAPL1 (interleukin 1 receptor accessory protein like 1)
- NRN1 (neuritin 1)
- VCL (vinculin)
- RRBP1 (ribosome binding protein 1)
- TENM2 (teneurin transmembrane protein 2)
- NFAT5 (nuclear factor of activated T cells 5)
- NAP1L1 (nucleosome assembly protein 1 like 1)
- SLC8A1 (solute carrier family 8 member A1)
- ARID1B (AT-rich interaction domain 1B)
- RPL19 (ribosomal protein L19)
- KRT19 (keratin 19)
- ERBIN (erbb2 interacting protein)
- INHBA (inhibin subunit beta A)
- RPL36A (ribosomal protein L36a)
- UBASH3B (ubiquitin associated and SH3 domain containing B)
- GRIN2A (glutamate ionotropic receptor NMDA type subunit 2A)
- EFNA5 (ephrin A5)
- RPL38 (ribosomal protein L38)
- SLC4A7 (solute carrier family 4 member 7)

Gene list: Imiquimod (hydrochloride)_SNU-423
Imiquimod (hydrochloride) perturbation in SNU-423 cell line (Tahoe Therapeutics)
